# BRD-A18328003_GDC-0980_MDAMB231_24_h_3.33_um

Organism: Homo sapiens
Source: Harmonizome dataset LINCS L1000 CMAP Signatures of Differentially Expressed Genes for Small Molecules
Set type: small molecule perturbation
Association: gene-small molecule associations by differential expression of gene following small molecule perturbation
Measurement: gene expression by L1000 assay

Increased expression (49):
1060P11.3, ALCAM, ANGPT1, ANXA1, ANXA11, ANXA4, BACE2, BCL6, BHLHE41, CD59, CD93, CLU, DHRS3, ETV1, GABRP, GPRC5B, GRN, GSN, HBP1, KCNK1, KRT18, KRT19, KRT7, LAMP2, LGALS3,
LXN, MAFF, MBNL2, NES, NIPSNAP1, OLFM4, PBXIP1, PLIN2, QPCT, RARRES1, RB1CC1, SERPINF1, SLC25A6, SLC2A3, SOX9, SQSTM1, TACSTD2, TM4SF1, TPP1, TPST2, TSPAN8, VNN1, VWF, WASHC4

Decreased expression (32):
ADM, BARD1, CCNE2, CDC25A, CDC6, CENPU, CTPS1, CXCL13, DHFR, DTL, FEN1, FGFBP1, GINS1, GINS2, GSTM3, HMGB2, IGFBP5, LMNB1, MCM3, NT5DC2, PCNA, PHTF2, POLE2, POLR3K, RRM2,
S100A2, SESN1, SMC1A, SPRR1A, SRM, TUBG1, ZWINT
